# VU-0410183-2

Organism: Homo sapiens
Source: Enrichr library LINCS L1000 Chem Pert Consensus Sigs
Set type: genes differentially expressed after treatment with a drug or compound
Resource: https://maayanlab.cloud/sigcom-lincs/#/Download

Up-regulated or higher (247):
ACKR3, ADM, ADORA2B, AGR2, AK4, AKAP12, ALDOA, ALDOC, ANGPTL4, ANKZF1, APOLD1, AREG, ARG2, ARHGEF2, ASNS, ATF3, ATF4, AUTS2, BACH1, BCL10, BEND5, BHLHE40, BHLHE41, BIRC2, BIRC3,
BMP2, BNIP3, BNIP3L, BTG1, CA9, CADM1, CBS, CCL20, CCN1, CCNG2, CD55, CDK19, CDKN1A, CEMIP, CHAC1, CHIC2, CHSY1, CKB, CLDN4, COL11A1, COXFA4L2, CREB5, CSRP2, CTH, CXCL8,
CYTIP, DDB2, DDIT3, DDIT4, DDX41, DEGS1, DENND5A, DHX40, DNAJB2, DPYSL4, DSP, DUSP1, DUSP3, DUSP5, DUSP6, DUSP8, EFNA1, EGLN1, EGLN3, EGR1, EGR3, EIF1, EIF4EBP1, ELL2, ENO1,
ENO2, EPHA2, ERO1A, F2R, FAM13A, FAM162A, FEZ1, FHL2, FLNB, FOS, FOSL2, FOXO3, FXYD3, GADD45A, GADD45B, GBE1, GDF15, GLRX, GOLGA8A, GPI, GPRC5A, GRB10, GTPBP2, GYS1, HBEGF,
HEPH, HERPUD1, HILPDA, HK2, IER3, IGFBP2, IGFBP3, IL1A, INHBA, INHBB, INSIG2, IRS2, ISG20, JMJD6, JUN, JUND, KDM3A, KDM5B, KLF10, KLF6, LARP6, LGALS8, LIF, LIMCH1, LOX,
LOXL2, LRP4, MAFF, MAP1LC3B, MAP2K1, MARCKSL1, MKNK2, MLF1, MT3, MTHFD2, MUC5B, MXI1, NARF, NDRG1, NEDD9, NFIL3, NLRP2, NRN1, NUP58, NUPR1, ORAI3, OXSR1, P4HA1, P4HA2, PAM,
PDGFA, PDK1, PFKFB3, PFKP, PGAM1, PGK1, PGM1, PHGDH, PHLDA1, PHLDA2, PHLDA3, PKM, PLAT, PLOD1, PLOD2, PMAIP1, PMEPA1, PNMA2, PPFIA4, PPP1R13L, PPP1R3C, PRR7, PSAT1, PTGS2, RAB20,
RALGDS, RCAN1, RGS1, RHOB, RIOK3, RLF, RNASET2, RNMT, RORA, S100P, SAMD4A, SCARB1, SDC2, SDC4, SEC61G, SERPINE1, SERTAD2, SHMT2, SIK1, SINHCAF, SKAP2, SLC12A2, SLC16A1, SLC16A3, SLC1A1,
SLC25A36, SLC2A1, SLC2A3, SLC38A1, SLC38A2, SLC39A14, SLC39A8, SLC6A8, SLC7A1, SLC7A5, SLCO4A1, SMYD2, SPAG4, SPRY1, STC1, STC2, STK17A, TF, TFF1, TFF3, TGFA, TGFBI, TGIF1, TMEM45A, TMEM47,
TNFAIP3, TNFRSF10B, TNFSF4, TNIP1, TRIB3, TSC22D3, TUFT1, TXNIP, TYMS, UPP1, VEGFA, VGLL4, VKORC1, VLDLR, WDR45B, WSB1, XPNPEP1, YEATS2, ZMAT3, ZMYM2, ZNF160, ZNF654

Down-regulated or lower (242):
ABCF2 ACAT1 ACOT7 ADH1B ADIRF AHSA1 AIFM1 AKR1C1 AKR1C2 AKR1C3 ALDH1A1 ALDOB AMDHD2 ANPEP ANXA2 AQP3 ARHGAP17 ARMCX1 ASPM ASRGL1 ATMIN AURKA BAG2 BAG3 BCCIP
BIRC5 BLMH BORA BRMS1 C1QBP C3 C7 CADPS2 CALR CBR1 CCL5 CCNA2 CCNB2 CCNF CDC20 CDC25B CDCA3 CDCA8 CDKN3 CEBPA CENPA CENPE CENPF CEP55 CFB
CHEK2 CHGB CHI3L1 CKS2 CLDN10 COASY COL3A1 COX16 CPT1A CRYZ CXCL10 CXCL13 CXCL9 CYP1B1 CYP4B1 DBF4 DDX39A DEPDC1 DHRS11 DKC1 DLGAP5 DNAAF2 DNAJA1 DNAJB1 DOLK
DPAGT1 DPYD ECHDC3 EFEMP1 EIF5B EML3 ENG FABP5 FAM50B FASTKD5 FBLN1 FBP1 FH FUS FZD2 G6PD GALNT6 GAS1 GCLM GEMIN6 GIMAP4 GLRX5 GPC3 GRB14 GRWD1
GTSE1 HECTD3 HERC5 HJURP HMGB3 HMGN5 HOPX HPGD HSD17B10 HSD17B6 HSPA1A HSPA8 HSPB1 HSPD1 HSPE1 HSPH1 HTATIP2 IFIT1 IGF1 IGFBP4 ISCU ISOC2 KCNS3 KCTD12 KIF11
KIF14 KIF18B KIF20A KIF23 KPNA2 LAMP3 LBR LGALS3 LSM5 MAGEH1 MAN1C1 MCM10 MCOLN1 MDFIC ME1 MECOM METRN MFAP4 MGP MIS18A MPP1 MPZL1 MRPL12 MRPL3 MRPS12
MRPS28 MRPS30 NAA15 NAPA NCAPH NEFH NIPSNAP1 NOL6 NOP16 NPM3 NPY1R NQO2 NR1H3 NR2F1 NR2F2 OIP5 ORC5 OXA1L PALMD PBK PBX1 PEG10 PFAS PILRB PIR
PLA2G2A PLAAT4 PLK1 PNKP POLE2 POLR3E POP5 POSTN PRC1 PRMT1 PRPF31 PRPF4 PSMD6 PSRC1 PTPN13 PVALB QPRT RAD9A RARRES1 RRS1 RUVBL1 RUVBL2 SCML1 SDF2L1 SERPINF1
SERPINH1 SFRP4 SHLD2 SIGMAR1 SLC26A2 SLC2A10 SLC38A6 SLC6A15 SLC7A8 SNRPF SPARCL1 SPON1 SPR SRM ST6GAL1 TACC3 TAF5 TAF9B TARP TBC1D4 TDO2 TGFBR3 TMEM147 TMEM70 TMEM97
TOP2A TPX2 TRHDE TRIM14 TROAP TSPYL5 TTK TYMP UBE2C UBE2S UCHL1 UCP2 UNC13B UQCR10 VCP WT1 ZMPSTE24
